Set: Bipolar Disorder C0005586 human GSE7036 sample 181
Species: Homo sapiens
Database: Enrichr library Disease Perturbations from GEO
Study: GSE7036
Set type: genes differentially expressed in disease samples or models against controls
Resource: http://www.ncbi.nlm.nih.gov/geo/

Up-regulated or higher (312):
ACADM ACTR2 ADA ADD3 ADSL AGPAT5 AHCY ALDOC AP3S1 APOBEC3B APOBEC3C ARHGAP17 ARL6IP5 ARPC3 ATP5F1C ATP5MC2 ATP5MG ATP5MK ATP5PD ATP6V1A ATP6V1F BEX3 BNIP3 C12orf57 CAPZA1
CAPZB CBX3 CCDC167 CCNG1 CCR7 CCT3 CCT5 CD52 CD99 CDC42 CDKN1B CHAC2 CHCHD1 CIB1 CMPK1 CNIH1 COMMD6 COMMD8 COX4I1 COX6B1 COX7A2 COX7A2L COX7C CRY1 CS
CSNK2B CT45A1 CTSC CTSH CYC1 DAD1 DARS1 DBF4 DCK DCTN6 DCTPP1 DDX47 DLGAP5 DPM1 DPYSL2 DUSP11 DYNC1I2 DYNLL1 EED EEF1D EEF1G EEF2 EIF1 EIF1B EIF2A
EIF2D EIF3CL EIF3D EIF3E EIF3H ENO1 EPRS1 ERP29 ESD FAM162A FAS FBL FCER2 FKBP11 FTL GCSHP5 GGH GLYR1 GNG5 GOLGA8H GPR160 GPR183 GSDME GTF3A GTF3C6
H2AZ1 H3P6 HADHA HERPUD1 HIGD1A HIRA HMGN3 HMMR HNRNPA1P10 HP1BP3 HSD17B10 HSP90AB1 HSPE1 ICAM2 ICAM3 ID3 IFI16 IFI30 IGHG2 IGHV2-70 IGK IGKC IGLV2-11 IGLV2-23 ISCU
KARS1 LAMP3 LGALS3 LMNB1 LOC100505937 LOC100507328 LOC652493 LPGAT1 LTA4H LY75 LY86 LYPLA1 LYSMD2 MAN2B1 MB21D2 MCM6 MCTS1 MIF MKNK2 MORF4 MORF4L1 MRPL15 MRPL53 MRPL9 MRPS18B
MRPS21 MRPS27 MS4A1 MSMO1 MSN MTHFD1 MTPN MYL12B MZT2A NAE1 NAP1L1 NDUFA12 NDUFA13 NDUFA3 NDUFAB1 NDUFB5 NDUFB9 NDUFS5 NFKBIA NPM1 NT5DC1 NUCKS1 NUSAP1 OAZ1 ODC1
OLA1 OST4 OXA1L PABPC1 PABPC3 PABPC4 PARK7 PCNA PEG10 PET100 PFN2 PGRMC1 PHB1 PHB2 PHF6 PNRC1 POLD2 POLR2H PPA1 PPP1CC PRDX2 PRPS2 PSMA1 PSMA4 PSMA6
PSMC1 PSMG1 PSMG2 PTP4A2 PTTG1 RACK1 RAP1A RARS1 RASSF3 RB1 RGS1 RNF138 RPL10A RPL12 RPL13 RPL15 RPL17 RPL18AP3 RPL22 RPL22L1 RPL24 RPL26 RPL27 RPL29 RPL3
RPL30 RPL32 RPL35A RPL36 RPLP2 RPN1 RPN2 RPS13 RPS14P3 RPS16 RPS19 RPS20 RPS21 RPS26 RPS4Y1 RPS5 RPS9 RPSA RRAGD RRM1 RTRAF RXYLT1 S100A4 SACM1L SDCBP
SEC23B SELENOF SELENOK SELL SEPTIN9 SERBP1 SF3B5 SGPP1 SH3BGRL SHCBP1 SKP1 SLAMF7 SLC25A46 SLC25A6 SMG1P5 SMNDC1 SNAP47 SNRPC SNRPD2 SPCS1 SRGN SRP9 SRSF11 SSR4 STRAP
TATDN1 TBC1D4 TBCA TCF7 TLR10 TMBIM4 TMEM126A TMEM192 TMEM258 TMEM60 TMSB10 TOMM6 TOMM7 TOP2A TRIM22 TUBA1C TUBB2B TYMS UBA3 UBA52 UBB UBC UBE2S UHMK1 UQCRB
UQCRC2 UXT WDR75 WDR82 WSB2 YARS2 YBX3 YME1L1 YWHAB ZC3H12C ZFAS1 ZWINT

Down-regulated or lower (288):
ACADVL, ACSL1, ACTB, AICDA, ALYREF, ANP32B, ANXA6, ANXA7, AP2M1, ARHGDIB, ARPC1B, ARPC4, ARPC5L, ASB2, ASH2L, ATP5F1B, ATP5F1E, ATP5IF1, BASP1, BHLHE40, BMS1P20, BOLA2, BST2, C19orf53, CAP1,
CCL22, CCL3, CCL4, CCND2, CD164, CD37, CD70, CD74, CD81, CD83, CDK2AP1, CENPW, CFL1, CHI3L2, CHMP5, CKS2, CLECL1, CLTA, COPE, COPG1, COPS5, COTL1, COX5A, COX6C, CPOX,
CRELD2, CRIP1, CXCR4, CXXC5, CYAT1, CYSTM1, DBI, DCAF6, DDX39B, DDX5, DNAJA1, DNAJB11, DTX3L, EEF1A1, EEF1A1P9, EGR2, EIF4A1, EIF4H, EIF5A, ERH, ETFA, FABP5, FDFT1, FDPS, FEN1,
FKBP1A, FSCN1, FTH1P5, GAPDH, GGCT, GHITM, GINS1, GNG10, GOLPH3, GPBP1, GRHPR, GSTP1, GTSF1, H2BC12, H2BC12L, H4C3, HLA-A, HLA-B, HLA-C, HLA-DMA, HLA-DMB, HLA-DPA1, HLA-DQA1, HLA-DQB1, HLA-DRA,
HLA-DRB1, HLA-DRB5, HLA-E, HLA-G, HLA-J, HMGN1, HNRNPA1, HNRNPA3, HNRNPAB, HNRNPF, HNRNPH3, HNRNPK, HSP90AA1, HSPA1A, HSPA1B, HSPA5, HYOU1, IER2, IFI35, IFI44L, IFI6, IFIT1, IFIT3, IFITM1, IFITM2,
IFITM3, IFNGR2, IGHA2, IGHG1, IGHV1-69, IGHV3-23, IGHV3-48, IGKV1-5, IGKV1OR2-108, IGKV4-1, IGL, IGLJ3, IGLL3P, IGLV1-36, IL2RB, IL2RG, ISG15, ISG20, ITM2C, JCHAIN, LAP3, LBR, LCK, LDHA, LDHB,
LGALS1, LOC100133583, LOC100287927, LPCAT1, LPXN, LSM14A, MACROD2, MAGED1, MCM3, MEA1, MELK, MFAP1, MIR21, MLIP, MNDA, MOB1B, MRPS28, MT-ATP6, MT-CO2, MT-CO3, MT-ND2, MT-ND3, MT-ND4, MT2A, MX1,
MYH9, MYL12A, MYL6, NARS1, NDUFA1, NDUFV1, NEAT1, NHP2, NME1, NONO, NT5C3A, NUCLEOLIN, NUDT4, OAS1, PCBP1, PDIA4, PDIA6, PDLIM1, PFN1, PKM, PLA1A, PLAC8, PLCG2, PPIA, PRDX1,
PSAT1, PSIP1, PSMB4, PSMB5, PSMB6, PSMB7, PSMB8, PSMC5, PSME2, PTEN, PTGES3, PTMA, PTMAP5, PTPRO, PVRIG, RAB13, RAB5IF, RAB8A, RAB9A, RAC2, RAD23B, RBBP7, RBX1, RDH14, RHOG,
RPIA, RPL11, RPL14, RPL23, RPL26L1, RPL36A, RPL38, RPL41, RPL6, RPL7A, RPLP0P6, RPS23, RPS24, RPS3, RPS3A, RPS6, RRAGA, SACS, SEC31B, SEC61B, SEMA4D, SET, SETP4, SHLD2, SLC25A3,
SLIRP, SMC2, SNRNP40, SNRPD3, SNRPF, SNX5, SOD1, SRP19, SRSF9, STAG3, STAT1, TCEAL8, TCL1A, TMED2, TMSB4X, TNFRSF17, TPI1, TPRG1, TRIR, TRMT112, TUBA1B, TUBA4A, TUBB, TUBB3, TUBB4B,
TUBB6, TXN, UBE2L6, UGCG, UQCRH, UQCRQ, VDAC2, YBX1, YWHAG, ZFP36, ZMPSTE24, ZNF217, ZNF367
